Uncovers Synergistic Lupus Nephritis GSE153021 2
Mus musculus, Enrichr library RNAseq Automatic GEO Signatures Mouse

Study: GSE153021
Set type: genes differentially expressed between conditions of a GEO RNA-seq study

Up-regulated or higher (250):
2300009A05Rik, 2610028H24Rik, 5830454E08Rik, Abcd3, Acot1, Acot12, Acsl1, Adgrf3, Adss1, Afap1l1, Ahcy, Ahcyl, Akr1c12, Akr1c19, Ankrd54, Ar, Arhgap24, Arhgef33, Arl4d, Arrdc3, Asic1, Aspscr1, Atp13a4, Atp2b2, Atp5mc2,
Atp6v1g3, Avpr1a, Azgp1, B330016D10Rik, Bag4, Bhlhe40, Bhmt, C1ql4, C1qtnf4, Cabp2, Cabyr, Cbr1b, Cd59a, Cdc50b, Cdo1, Cdr2, Ces1d, Ces1e, Ces2c, Chd5, Chst9, Cimip2b, Ckb, Clcnkb, Cldn8,
Cndp1, Coq8a, Cox6b2, Cox7a2l, Cpeb2, Cpeb4, Crim1, Cry1, Cyp4a10, Cyp4a14, Cyp4a31, Ddrgk1, Defb1, Dgcr6, Dlg3, Dmac2l, Dok7, Drc8, Dusp1, Eci2, Efhd1, Efna1, Emx1, Eny2, Epb41,
Epcam, Epn3, Esrrg, Eva1a, Faah, Fads3, Fam163b, Fbxo40, Fer1l6, Fitm1, Fmo4, Foxo1, Foxo3, Fpgs, Fzd5, Galnt18, Gchfr, Gfra1, Gm10175, Gm10787, Gm11410, Gm12176, Gm12892, Gm13464, GM28048,
Gp2, Gpr85, Gprc5b, Greb1, Gsta1, Gsta2, Gsta3, Gstt3, H1f0, Hepacam2, Hmgb1-ps2, Hnmt, Hoxb3, Hpcal1, Hspb7, Ighv1-61, Ighv14-1, Ighv5-16, Igkv6-20, Igsf11, Il11ra2, Ildr1, Inpp5a, Itga2b, Kalrn,
Kansl2-ps, Katnb1, Kcnip2, Kcnj10, Kcns1, Kit, Klf1, Lmx1b, Lrrc1, Lrrc61, Lrrc66, Lrrc8b, Lypd6, Malrd1, Map2k6, Map3k5, Mboat2, Mettl9, Mgst3, Mnmip1, Mrps26, Mtg1, Myo5c, Nat9, Ncoa4-ps,
Ndst1, Nhsl1, Notum, Nptxr, Nqo1, Nr3c2, Nt5c3b, Oard1, P2ry2, Pcdh17, Pdzrn4, Pex39, Pfas, Pgm2, Pithd1, Pitpnc1, Plin5, Pmvk, Polr3e, Ppcdc, Ppm1a, Ppp2r3a, Prdm16, Prkar2a, Prob1,
Prox1, Psmd9, Pwwp3a, Rab27a, Ramac, Rap1gap, Rassf10, Rassf7, Rdh7, Reep6, Rfx4, Rgs11, Rilp, Robo3, Rora, Rorc, Rpl5, Sp5, Sgsm1, Shank2, Shroom4, Sim2, Slc13a2, Slc13a3, Slc15a4,
Slc16a11, Slc23a3, Slc26a10, Slc2a1, Slc35a3, Slc35f2, Slc35g1, Slc38a3, Slc60a2a, Slc6a20a, Slc6a6, Slit2, Smarcd3, Smim5, Snn, Sox15, Spata6l, Sptbn2, Sptbn4, Srgap3, Stk39, STRA13, Susd4, Syngr1, Tanc1,
Tbc1d14, Tbc1d16, Thra, Tmem120a, Tmem213, Tmem38a, Tmod1, Tnfrsf21, Tox3, Tpmt, Trim2, Trp53bp2, Tstd1, Ttc39c, Ugdh, Ugt1a7c, Vdr, Vwce, Wfdc16, Wnt7b, Wwc1, Zfp24, Zfp775, Zfp787, Znhit2

Down-regulated or lower (250):
H2-K2, Parp3, Jak3, Palld, H2-Q5, Zfp583, Kcnk13, Cd86, Lilrb4a, Cd300lf, Rbms3, Ms4a6c, Lcp1, Stat2, Cx3cr1, Tmem140, Mmp19, F830016B08Rik, C1qb, Ncf1, Igsf10, Clec4e, Pik3cd, Rassf4, Bgn,
Cd53, Adamtsl2, Tlr8, Marcks, Hgf, Pdcd1lg2, Eml4, Fgd6, H2-DMb2, Synpo2, Adcy3, Naip6, Plcxd2, Parp14, Ddr2, Card11, Tnfrsf14, Olfml3, Trpv2, Cd300c2, Zmynd15, Erap1, Irf8, Gbp7, Steap4,
Sptbn5, Itga4, Gpr35, Cybb, Abcg3, Fbxw17, Tril, Naip5, Parp9, Calhm6, Zeb2, Srpx2, Ifnar2, Spn, Etv1, Il1b, Ms4a6d, Ptprc, Lrp1, Myo1g, Tmem169, Dock2, Tnfrsf1b, Slc37a2, H2-Q1,
Podnl1, Wfdc17, Laptm5, Colec12, Pla2g7, Gbp2, Shc2, Mpeg1, Apbb1ip, B230217C12Rik, Lair1, P2ry13, Hcls1, 9930111J21Rik2, Loxl3, Evi2b, Serpina10, H2-T11-ps, C1rb, Emilin2, Marco, Bin2, Unc93b1, Fbln1, Stab1,
Prex1, Gm11839, Bcl2a1d, Ifi47, Siglec1, Cyria, Adcy7, Ctsc, Pltp, C3ar1, Coro1a, H2-Q2, Matn2, Arhgap30, Clec2d, Pik3ap1, Tm6sf1, Gria4, H2-Q7, Vav1, Csf2rb2, Cd83, Cd180, H2-Ea, Ccr2,
H2-Aa, Ms4a6b, Cd300ld3, Gask1b, Camk1d, Sh3bp2, Hmgn2-ps, Cish, H2-Ab1, AB124611, Gucy1a2, Ccr5, Tapbpl, Hmox1, Ly9, Il18bp, Slc11a1, Igsf6, H2-Eb1, Tnfrsf11a, C1qa, Tap1, Ptpn7, Tlr13, Irf1,
Nid1, Comt, Adgre5, Sash3, Nlrc5, Apobec1, Tnfaip8l3, C1qc, Myd88, Fcgr3, Rab7b, Sla, Tifab, Cd300lb, Myo1f, Cd300a, Itga8, Otulinl, Csf2rb, Nfam1, Irak3, Cfap251, Cmklr1, Smarca1, Fermt3,
Dtx3l, Gvin2, Pira2, Tap2, Ms4a7, Svep1, Psmb8, Cd68, Cd74, Tlr1, Arhgap19, Nckap1l, Lpcat2, Plekho2, F2rl2, Fyb1, Pcdh18, Islr, Washc4, Lpar1, Psmb10, Rcan1, H2-Q4, Flt3, Fcgr1,
Tgtp1, C2, H2-Q6, Il12rb1, Lgals3bp, Pik3r5, Gpr65, Dse, Tent5a, Vsir, C1s1, Lama2, H2-D1, Ncf2, Emilin1, Naaa, Csf2ra, Evi2a, Il10ra, Chsy1, Cd48, Msr1, Vgll3, Slc15a3, C5ar1,
Havcr2, AI607873, Ppfia4, Lilrb4b, Ccl9, Ctss, Acp3, Gm4962, Ptafr, Fgf7, Rnf19b, C1ra, Ciita, Gzmk, H2-DMa, Plek, Adgre1, Itgb2, Tlr4, Sertad4, Pdgfrb, Pip4k2a, H2-DMb1, Mrc1, Nxpe5
